PCYOX1L
Homo sapiens, Harmonizome dataset CM4AI KOLF21J CRISPRi Gene Perturbation Atlas

prenylcysteine oxidase 1 like.  (NCBI Entrez Gene Database, 78991)

Set type: gene perturbation
Association: gene-gene perturbation associations by differential expression of gene A following perturbation of gene B
Measurement: gene expression by RNA-seq

Increased expression (235):
SLC22A16, UPB1, DSG3, C6orf58, MANSC4, TUBB1, RPE65, SSTR5, TNFSF10, MFAP5, HGD, EPPIN, ZEB2, CFHR3, HTR6, CHADL, FGF21, SLC5A9, SLC5A1, DUXB, SPINK6, CABP4, SPINT3, SLC23A3, REN,
ADH7, BMP5, OR4D9, ITIH2, SLC22A9, SPAG8, FAM9B, PMCH, SMCO1, ADH6, CORO6, B3GNT4, RAPSN, ARSI, TDRD9, CR1, NXPH3, ANKK1, PLK5, GMNC, LGR5, SOST, PNMA6E, VEGFD, SMIM38,
RAB6D, EIF2S3B, BORCS6, ZNF726, LMNTD2, PAPOLB, OR1C1, CALHM5, CCDC190, DYNLT4, TMDD1, GREP1, SMIM43, SMIM31, LHFPL7, EZHIP, IHO1, MAJIN, MEIOSIN, BDKRB1, GATA4, SYT15, CLDN2, CCDC17, PCDHB10,
TLE6, IFIT2, PCDHA7, FOXD1, PVRIG, HHEX, CCR6, CLIP4, C3orf80, ROPN1, WNT9B, GDF7, C7, CLDN22, PRR4, TMCO2, SLC22A25, IDO2, ARHGDIB, ISL2, RETNLB, NR5A1, NOBOX, SLC38A3, AQP7,
RAD51AP2, GCGR, NOG, MRLN, KCNK9, VAX1, WFDC9, OR3A3, IL12B, IER5L, MYLK2, DMRT2, ANKRD65, MCCD1, FOXE3, TEKT5, CYP26B1, HKDC1, KLK15, SPMIP9, GOLGA6C, TPPP2, MORN5, KLHL41, C2orf66,
CYP2A6, NOX3, PLA2G12B, PTGIR, ANKRD33, C9orf50, RBP4, DMRTC1, TMEM45B, FOXG1, CYP3A43, TGM2, MEPE, KRT40, LRRN4, SYT5, GOLGA8R, FOXS1, PHOX2A, LAMB3, ZFP36, ZNF703, OR6B1, OR2H2, GRAPL,
SERPINB5, CPN2, HSD11B1, SLC51B, ALDH3A1, C1orf105, KCNJ15, PRAP1, STMND1, LRRC74B, CCDC159, SPMIP2, AFDN, BOC, MOGAT1, NFATC4, TBCE, DCTN5, OR52A1, CWC22, CERK, YTHDC1, ITGAE, NFASC, FGD4,
CTR9, SH3TC2, ANAPC2, CCDC163, SERTM1, RBM20, CYP2A13, FTCD, ADGRA2, THSD1, APAF1, TIAM2, G6PD, LRFN5, IGF1R, XPR1, GAP43, HAVCR2, PABIR3, PKD1L1, TUBGCP6, GPR75-ASB3, C8orf74, LMCD1, MLX,
PRIMA1, TOP1, WDR27, SC5D, ABHD4, C11orf87, MSC, HDDC3, F2, MED4, GRK2, CEP76, TIFA, BCL11A, SLC2A9, VAMP2, RINT1, ARHGEF10, GGT7, XPO7, MFSD11, UCMA, CARD14, CDKN3, DNAJA4,
PPCDC, FUBP3, JUND, CARMIL3, HSD17B7, IFI30, TTC23, SLC26A2, NDUFS3, SMC5

Decreased expression (114):
CD36 RSPH14 PRKCD OR2A14 CHTF8 MAB21L2 KCNS1 MS4A15 C6orf163 GRIN1 FGF4 GFI1B APOB CCDC83 NTSR1 WNT3A ACADL SLC25A45 TERB1 TAFA1 PGLYRP1 BCL2L10 RPS21-DT MYZAP GBX2
EVI2A TAPBPL FMO1 SPDYE16 GRIN3A PLEKHN1 OGT WHR1 VTI1A APELA MNMIP1 NCF2 ZNF732 ZC3H12A SPAG7 TNFRSF13B PPP2R5B NOTCH2NLA HSF5 HEPHL1 FHL1 DDX5 ATP5PB NECTIN2 DBF4
ZNF384 NXPH2 SNCA ALG6 ING1 TMEFF2 EPSTI1 CCDC110 PCDHGA1 RPH3A CDK3 CAV2 DDX60 H2AC12 ZNF416 NATD1 NRN1L ZC3H8 SLC7A1 ZNF217 SFR1 DDX28 TUBA1A SNRPD2 SAMD14
TRIM34 CHODL EVA1C NT5DC3 KIFBP VCF1 CUTC PKN1 TMLHE DNAJC4 KGD4 TXNRD3 SLC4A5 MMP15 WIPF2 DNAJB12 ADAM19 SLC47A1 EIF1AX PSMC2 MTM1 ASH2L TRIM54 GLUD1 DIXDC1
DNTTIP1 CERS1 LHFPL3 CRABP1 DRC4 HIP1R DUSP14 SQLE ENPP4 TERF2 SELENOW TRAPPC3 RPS29 SLIT3
